Organism: Homo sapiens
Source: Enrichr library Kinase Perturbations from GEO
Set type: genes differentially expressed after knockdown, knockout, mutation or overexpression of the named gene
Resource: http://www.ncbi.nlm.nih.gov/geo/

Up-regulated or higher (300):
CST8, ZCRB1, ZNF622, TBKBP1, ZBTB42, ANK1, KDM2A, A1CF, HOXC4, RGS11, ZMIZ1, TRIM29, NINJ2, SLC15A2, PNMA2, CMTM5, WNK2, KRT14, GPR146, SLC5A2, KLHL14, FAM168A, CHRNB4, SC5D, CCR7,
EIF4H, RAB25, SLC45A2, CWH43, CDC42BPG, ST14, TPRG1, UNC5A, ANKRD55, LYST, RPL10, FAM228A, GPR20, GLT6D1, GTF2A1L, BEND4, ZNF473, KLB, ADAM33, SHPK, CREB5, C19orf67, PPP1R1C, MAPK10, SLC9A3,
SOX5, SPNS2, IL5RA, MTMR12, ST6GALNAC1, HBE1, TFAP2A, SBF2, USP32, NRXN1, PRPF38A, GATAD2B, NMU, GJA3, KCNJ4, SLAMF1, SORCS3, CCDC28A, CETN1, CPA4, KCNIP2, ZNF394, RPL11, REXO1, CD19,
DEPDC5, FHL3, PUF60, UBL5, KIF13B, BRD9, CHST8, GRHL1, CDC42SE1, MAP3K9, DPH1, GOLM1, TRIM36, C1orf21, CECR2, TRAPPC12, RXRB, MVB12B, KRTAP11-1, ZFYVE28, LEAP2, UBE2B, TXNRD2, SDR16C5, GUCA2A,
SERAC1, SLC26A2, IFNA4, ASXL1, LRRTM1, WWOX, DCT, SQOR, GRIA4, PHIP, MYLK4, BPIFA3, CLDN9, TFF3, SPTLC2, CREBRF, PRDM15, LDLR, RPL13, CIMAP1B, HTR3A, ZC3HAV1, ZNF704, TNRC6A, ALPG,
GNPTAB, ZNF318, AUH, LEP, HPS1, ZNF526, HUWE1, EIF3M, NAALADL1, INCA1, KLF3, RPL26, ZFAT, RTN1, TMEM65, HID1, LRG1, MRPS9, PIPOX, GRHL2, SNTG1, PPP1R3D, TMEM131, PIGZ, NT5C1B,
UCP1, TMPPE, RPS18, TREML2, RPL3, KMT5B, KAT7, MBTD1, MS4A1, MATK, TNRC18, ATF6, SOX13, KRTAP4-3, SLC34A1, UBR1, EFEMP1, SLC18A1, GPR107, CLEC4G, TRPV6, B4GALNT4, CLRN3, ENTREP1, PNPLA6,
CLDN3, RCAN2, SYT1, DCP1B, FBXW11, GRIN2B, ZNF277, RPL7A, SMIM20, RPL6, FRY, MAGI3, SBNO2, USP3, CRYBG2, LRRC18, SMG6, TBX6, KANSL1, SPN, NDUFS4, CYP2C9, MAU2, NRF1, GSG1L,
TTR, NKX2-4, HOXD3, RAD50, UQCRFS1, GABRA5, ZNF398, LRTM1, AKR1C4, PCP2, F10, PRMT2IP, NMT1, EPC1, SPEF2, DLGAP2, TUBGCP5, NDUFC2, TNFSF13B, ALKBH3, LRCH1, KIF5A, RPS19, C2CD2L, EEF1A1,
CACNA2D4, ALPK3, NDP, FIBP, S100A4, OPRD1, HOOK1, FGF14, GPRC6A, EP400, TRPC5, MFSD6L, MYT1, ST6GALNAC2, NDUFA1, MYO9B, TXNDC2, LIPE, SIKE1, DENND5A, COX6A1, IGBP1, RGS9, LYRM7, RAB11FIP4,
SERGEF, SPAG16, CPLANE1, ARL10, GPR162, RSU1, CFI, CCDC138, AJM1, HOXD10, SAMD11, PHF8, KRT26, DNAH17, HEG1, ANKRD2, SDS, RAB17, STAT4, ALLC, PRSS54, VPS13D, CRYBB3, PPP6R3, HAPLN3,
KRT31, OR5P3, TENM2, PSMA6, DIDO1, PCSK2, GSAP, GPR4, SBSN, AVL9, ACR, ZFP36L2, HIPK2, ATR, MYCBP2, TMEM86B, ALS2, TOP1, EPOR, CACNA1B, HDAC10, AGMAT, ACRV1, OXSM, DGKB

Down-regulated or lower (300):
SART3, HOXA9, SMARCB1, HMGN1, NMT2, SAXO2, PRPF19, TCOF1, FKRP, TIMM13, EEF1AKMT2, COPS5, SCAF4, CNOT1, MRPL47, TMEM120A, ITGB3BP, NDUFC1, TSG101, IPO9, CLRN1, MUSK, NXT1, PSMC4, NSL1,
NEK8, DDC, ST6GAL2, TMEM161A, TATDN1, SLC44A3, GPRIN2, TYSND1, RHOT1, FKBP3, EXOC3L1, ZNF511, OBI1, HAX1, ARL4A, MRPS17, TRUB1, VKORC1L1, LRRIQ3, LSM3, REXO4, NDUFAF5, ACSF3, SLC25A53, TLCD1,
CDK1, TNR, KCTD20, ELP6, HOXA2, PSMB2, CUX2, ICE1, PECR, CHRNG, BTBD3, NOL7, PPIA, DNAJC9, MCM9, ATP6V0A2, METTL4, PSMC2, ANO4, TPRKB, MTFMT, TOP3B, WDR20, CNTROB, GLCCI1,
B3GALT2, TCF25, RER1, SUCLG1, HAUS1, CYP3A5, CDAN1, SNX16, TACC2, ZNF689, PPHLN1, CABCOCO1, DNAJB11, ANXA2, RPS24, POT1, TIMM29, COLEC11, SPATA6, DET1, NDUFAF6, ADRA1A, ZNF560, MRPL43, LRP2BP,
AMFR, RMDN3, COMMD2, TP53RK, MPHOSPH6, UQCC2, KCNJ2, ZP2, RIOX1, RPLP2, TMEM129, SDHAF1, UTP23, C14orf39, MRPL49, INTS14, MYOM2, KRT27, SLC25A44, TSR2, PSMG3, SLC51B, SDHAF3, KLHDC7A, TRMU,
FAM50B, USP50, FAM219B, COA8, ARL3, ARMC1, TRMT1L, ITPA, EIF2D, PSMB4, COMMD3, SULT6B1, DLX6, AHSA1, NUDT5, PELP1, OGFOD1, RAB6A, C1orf52, NEU2, METTL22, CFAP20DC, HTRA1, MRPL35, HPDL,
ODF2, NUDC, PRMT6, CDC123, EHMT1, GTF2A2, PDCD2L, C15orf40, SACK1E, CISD1, ARVCF, GET4, EIF4E, KLHL8, TTL, FOXK1, RPS19BP1, DDX11, HACL2, SURF6, GUK1, UTP25, ARPC5L, ZFP82, OSBPL6,
PSMA4, CCDC81, SS18L2, CHCHD3, TC2N, STOML3, ZNF408, CSMD3, ABCF3, THAP1, CAMLG, DTYMK, SLC16A4, ACOX1, FAM199X, GNG5, RNASEH1, DMP1, LZIC, MRPS31, HIP1, PDHB, GPN1, MYNN, DNAJC24,
RPL38, NELL1, MRPL12, TXNL1, BRCA1, TPK1, CLDN1, CCDC17, TTC9C, NR2C1, PPIL1, SENP1, MACROD2, TEX9, MRPS22, MRPL39, TMPRSS11D, ELP2, CHD1L, RPP40, TMEM160, EEF1B2, NIP7, ZNF250, GJA1,
UBP1, EEF2K, ZNF773, MRPS26, POLDIP3, ZBTB40, PDCD6, RABEPK, COA7, NPAS3, LGI3, CMC2, PLEKHG3, POLD1, CDCA7, SAAL1, METTL18, ATG4B, LSM7, GFI1, ALKBH2, MED9, CDC23, VCPKMT, ACTR10,
PSMB6, RABL6, PCDHB2, TTLL10, B3GNT4, PDCD2, GTF3A, GNB1L, CPN2, SNRPD1, KCTD2, LIPT2, GORASP1, ENY2, SARNP, REEP1, BCAS1, MED6, SLX9, MMD2, MED22, PTK6, AASDHPPT, FGF17, KRABD3,
RWDD3, MFN1, HSPE1, ZBTB24, GRPEL2, MKRN2, GATAD1, PFDN6, PSMC5, FAM149B1, GLCE, MAP2K5, LYZL6, TMEM143, EXOC7, ARL6, LRRN1, RPL27A, TCF19, CERKL, CDK2AP1, RACK1, POLDIP2, HOXB1, C8orf82

Set: TGFBR2_knockout_292_GSE46150
Study: GSE46150
